# CPC006 PC3 24H-chemistry 1571-44.4

Organism: Homo sapiens
Source: Enrichr library LINCS L1000 Chem Pert
Set type: genes differentially expressed after treatment with a drug or compound
Resource: https://clue.io/

Up-regulated or higher (23):
- AP1S1 (adaptor related protein complex 1 subunit sigma 1)
- BBX (BBX high mobility group box domain containing)
- BCL10 (BCL10 immune signaling adaptor)
- BCL7A (BAF chromatin remodeling complex subunit BCL7A)
- BCR (BCR activator of RhoGEF and GTPase)
- BRCA2 (BRCA2 DNA repair associated)
- C1orf54 (chromosome 1 open reading frame 54)
- CLDN7 (claudin 7)
- EHD1 (EH domain containing 1)
- EIF4E2 (eukaryotic translation initiation factor 4E family member 2)
- ELAC2 (elaC ribonuclease Z 2)
- EMC7 (ER membrane protein complex subunit 7)
- ERG (ETS transcription factor ERG)
- GAP43 (growth associated protein 43)
- HCG4B (HLA complex group 4B)
- LSM14A (LSM14A mRNA processing body assembly factor)
- PHKB (phosphorylase kinase regulatory subunit beta)
- PKP3 (plakophilin 3)
- REX1BD (required for excision 1-B domain containing)
- SMC1A (structural maintenance of chromosomes 1A)
- TMEM97 (transmembrane protein 97)
- UBQLN2 (ubiquilin 2)
- VPS26C (VPS26 endosomal protein sorting factor C)

Down-regulated or lower (18):
AARS1 ACAA2 AKAP13 AKR1C1 ANK1 ANKRD49 ATP6V0A1 CAPNS1 CCDC30 CD164 DECR2 EPAS1 FERMT2 ID4 IFI44L ITCH LHCGR NPRL3
